BRD-A77467113_-666_MCF7_6.0_h_10.0_um
Homo sapiens, Harmonizome dataset LINCS L1000 CMAP Signatures of Differentially Expressed Genes for Small Molecules

Set type: small molecule perturbation
Association: gene-small molecule associations by differential expression of gene following small molecule perturbation
Measurement: gene expression by L1000 assay

Increased expression (34):
- ZEB2 (zinc finger E-box binding homeobox 2)
- IL1R2 (interleukin 1 receptor type 2)
- PPP1R15A (protein phosphatase 1 regulatory subunit 15A)
- DUSP5 (dual specificity phosphatase 5)
- GADD45A (growth arrest and DNA damage inducible alpha)
- DNAJB1 (DnaJ heat shock protein family (Hsp40) member B1)
- DDIT4 (DNA damage inducible transcript 4)
- SORBS2 (sorbin and SH3 domain containing 2)
- PLA2G2A (phospholipase A2 group IIA)
- FOSL1 (FOS like 1, AP-1 transcription factor subunit)
- ADM (adrenomedullin)
- SIK1 (salt inducible kinase 1)
- DDIT3 (DNA damage inducible transcript 3)
- TXNRD1 (thioredoxin reductase 1)
- MYC (MYC proto-oncogene, bHLH transcription factor)
- SLC2A3 (solute carrier family 2 member 3)
- ATF3 (activating transcription factor 3)
- PKP1 (plakophilin 1)
- 1060P11.3
- HSPA1A (heat shock protein family A (Hsp70) member 1A)
- CDKN1A (cyclin dependent kinase inhibitor 1A)
- KLF4 (KLF transcription factor 4)
- HSPA6 (heat shock protein family A (Hsp70) member 6)
- NR4A1 (nuclear receptor subfamily 4 group A member 1)
- NR0B1 (nuclear receptor subfamily 0 group B member 1)
- TBX3 (T-box transcription factor 3)
- EGR2 (early growth response 2)
- TRIB1 (tribbles pseudokinase 1)
- HMOX1 (heme oxygenase 1)
- GCLM (glutamate-cysteine ligase modifier subunit)
- NFIL3 (nuclear factor, interleukin 3 regulated)
- AKR1C1 (aldo-keto reductase family 1 member C1)
- HBEGF (heparin binding EGF like growth factor)
- ZFP36 (ZFP36 zinc finger CCCH-type)

Decreased expression (18):
- PROM1 (prominin 1)
- PCNA (proliferating cell nuclear antigen)
- NUP85 (nucleoporin 85)
- SEPHS1 (selenophosphate synthetase 1)
- PLK1 (polo like kinase 1)
- NFKBIA (NFKB inhibitor alpha)
- CCNF (cyclin F)
- LGALS1 (galectin 1)
- PIK3C2B (phosphatidylinositol-4-phosphate 3-kinase catalytic subunit type 2 beta)
- ARL6IP5 (ARF like GTPase 6 interacting protein 5)
- ERBB3 (erb-b2 receptor tyrosine kinase 3)
- B3GNT1
- GINS1 (GINS complex subunit 1)
- CYP4B1 (cytochrome P450 family 4 subfamily B member 1)
- MREG (melanoregulin)
- SOX4 (SRY-box transcription factor 4)
- LAPTM4B (lysosomal protein transmembrane 4 beta)
- MLEC (malectin)
